# 2,2-Biquinoline

Organism: Homo sapiens
Source: Enrichr library Proteomics Drug Atlas 2023
Set type: proteins whose abundance changes after treatment with a compound
Resource: https://www.nature.com/articles/s41587-022-01539-0

Up-regulated or higher (147):
- ABCC5 (ATP binding cassette subfamily C member 5)
- ABHD13 (abhydrolase domain containing 13)
- ACTBL2 (actin beta like 2)
- ACTN3 (actinin alpha 3)
- ADGRF1 (adhesion G protein-coupled receptor F1)
- ALDH1A2 (aldehyde dehydrogenase 1 family member A2)
- ALDH1A3 (aldehyde dehydrogenase 1 family member A3)
- ALS2CL (ALS2 C-terminal like)
- ARG2 (arginase 2)
- ARHGAP22 (Rho GTPase activating protein 22)
- ASTE1 (asteroid structure-specific endonuclease 1)
- ATG4D (autophagy related 4D cysteine peptidase)
- AZGP1 (alpha-2-glycoprotein 1, zinc-binding)
- BACH2 (BACH transcriptional regulator 2)
- BCL6 (BCL6 transcription repressor)
- BPTF (bromodomain PHD finger transcription factor)
- CNTNAP1 (contactin associated protein 1)
- COA5 (cytochrome c oxidase assembly factor 5)
- COL13A1 (collagen type XIII alpha 1 chain)
- COL7A1 (collagen type VII alpha 1 chain)
- COPRS (coordinator of PRMT5 and differentiation stimulator)
- COQ10B (coenzyme Q10B)
- CORO2B (coronin 2B)
- CRTC3 (CREB regulated transcription coactivator 3)
- CYP1A1 (cytochrome P450 family 1 subfamily A member 1)
- CYP4F11 (cytochrome P450 family 4 subfamily F member 11)
- DCLRE1A (DNA cross-link repair 1A)
- DCUN1D4 (defective in cullin neddylation 1 domain containing 4)
- DISP2 (dispatched RND transporter family member 2)
- DMTF1 (cyclin D binding myb like transcription factor 1)
- DNPH1 (2'-deoxynucleoside 5'-phosphate N-hydrolase 1)
- DOLK (dolichol kinase)
- DOP1A (DOP1 leucine zipper like protein A)
- DTNB (dystrobrevin beta)
- DYNC2LI1 (dynein cytoplasmic 2 light intermediate chain 1)
- EGR1 (early growth response 1)
- EMC10 (ER membrane protein complex subunit 10)
- ENKD1 (enkurin domain containing 1)
- EREG (epiregulin)
- FAM171B (family with sequence similarity 171 member B)
- FAM234B (family with sequence similarity 234 member B)
- FANCM (FA complementation group M)
- FBXL2 (F-box and leucine rich repeat protein 2)
- FCHSD2 (FCH and double SH3 domains 2)
- FGFBP1 (fibroblast growth factor binding protein 1)
- FKRP (fukutin related protein)
- FLII (FLII actin remodeling protein)
- FLNA (filamin A)
- GALNT5 (polypeptide N-acetylgalactosaminyltransferase 5)
- GDF15 (growth differentiation factor 15)
- GEMIN6 (gem nuclear organelle associated protein 6)
- GLCCI1 (glucocorticoid induced 1)
- GNAZ (G protein subunit alpha z)
- GPATCH11 (G-patch domain containing 11)
- HACE1 (HECT domain and ankyrin repeat containing E3 ubiquitin protein ligase 1)
- HBB (hemoglobin subunit beta)
- HEXIM2 (HEXIM P-TEFb complex subunit 2)
- HNRNPC (heterogeneous nuclear ribonucleoprotein C)
- HPCAL1 (hippocalcin like 1)
- HSCB (HscB mitochondrial iron-sulfur cluster cochaperone)
- IFRD1 (interferon related developmental regulator 1)
- IMMT (inner membrane mitochondrial protein)
- INPP5E (inositol polyphosphate-5-phosphatase E)
- INSR (insulin receptor)
- IRAK2 (interleukin 1 receptor associated kinase 2)
- ITPKB (inositol-trisphosphate 3-kinase B)
- ITPRIPL2 (ITPRIP like 2)
- JARID2 (jumonji and AT-rich interaction domain containing 2)
- KDM6B (lysine demethylase 6B)
- KMT2B (lysine methyltransferase 2B)
- LAMP2 (lysosome associated membrane protein 2)
- LRP5 (LDL receptor related protein 5)
- LRP6 (LDL receptor related protein 6)
- LRRC28 (leucine rich repeat containing 28)
- LSM5 (LSM5 homolog, U6 small nuclear RNA and mRNA degradation associated)
- MALRD1 (MAM and LDL receptor class A domain containing 1)
- MCF2L (MCF.2 cell line derived transforming sequence like)
- MED10 (mediator complex subunit 10)
- MED22 (mediator complex subunit 22)
- MICAL2 (microtubule associated monooxygenase, calponin and LIM domain containing 2)
- MT1X (metallothionein 1X)
- NBEAL1 (neurobeachin like 1)
- NDFIP1 (Nedd4 family interacting protein 1)
- NFKBIE (NFKB inhibitor epsilon)
- NR2F1 (nuclear receptor subfamily 2 group F member 1)
- NR3C1 (nuclear receptor subfamily 3 group C member 1)
- OTUB2 (OTU deubiquitinase, ubiquitin aldehyde binding 2)
- P4HTM (prolyl 4-hydroxylase, transmembrane)
- PAH (phenylalanine hydroxylase)
- PALB2 (partner and localizer of BRCA2)
- PCTP (phosphatidylcholine transfer protein)
- PGPEP1 (pyroglutamyl-peptidase I)
- PHF1 (PHD finger protein 1)
- PLEKHA1 (pleckstrin homology domain containing A1)
- POLK (DNA polymerase kappa)
- PRAG1 (PEAK1 related, kinase-activating pseudokinase 1)
- PSEN1 (presenilin 1)
- PSMD4 (proteasome 26S subunit ubiquitin receptor, non-ATPase 4)
- PUM2 (pumilio RNA binding family member 2)
- RAC3 (Rac family small GTPase 3)
- RAP1B (RAP1B, member of RAS oncogene family)
- REEP1 (receptor accessory protein 1)
- RNASEH2C (ribonuclease H2 subunit C)
- RNF126 (ring finger protein 126)
- RNF6 (ring finger protein 6)
- RWDD4 (RWD domain containing 4)
- RXRA (retinoid X receptor alpha)
- SBSN (suprabasin)
- SERPINE1 (serpin family E member 1)
- SET (SET nuclear proto-oncogene)
- SGSM3 (small G protein signaling modulator 3)
- SLC16A6 (solute carrier family 16 member 6)
- SLC25A39 (solute carrier family 25 member 39)
- SLC31A1 (solute carrier family 31 member 1)
- SLC35A3 (solute carrier family 35 member A3)
- SLC35A4 (solute carrier family 35 member A4)
- SLX4 (SLX4 structure-specific endonuclease subunit)
- SMAD3 (SMAD family member 3)
- SMAD9 (SMAD family member 9)
- SPRED2 (sprouty related EVH1 domain containing 2)
- STC2 (stanniocalcin 2)
- SUGCT (succinyl-CoA:glutarate-CoA transferase)
- TCHP (trichoplein keratin filament binding)
- TIPIN (TIMELESS interacting protein)
- TMCC1 (transmembrane and coiled-coil domain family 1)
- TMEM184C (transmembrane protein 184C)
- TMEM39B (transmembrane protein 39B)
- TMEM65 (transmembrane protein 65)
- TNFRSF6B (TNF receptor superfamily member 6b)
- TNNC2 (troponin C2, fast skeletal type)
- TRNP1 (TMF1 regulated nuclear protein 1)
- UBE2W (ubiquitin conjugating enzyme E2 W)
- UBIAD1 (UbiA prenyltransferase domain containing 1)
- VCF1 (VCP nuclear cofactor family member 1)
- WDR20 (WD repeat domain 20)
- WNT10B (Wnt family member 10B)
- ZBTB39 (zinc finger and BTB domain containing 39)
- ZBTB5 (zinc finger and BTB domain containing 5)
- ZER1 (zyg-11 related cell cycle regulator)
- ZFYVE28 (zinc finger FYVE-type containing 28)
- ZNF268 (zinc finger protein 268)
- ZNF33A (zinc finger protein 33A)
- ZNF354B (zinc finger protein 354B)
- ZNF587B (zinc finger protein 587B)
- ZNF623 (zinc finger protein 623)
- ZNF777 (zinc finger protein 777)
- ZNF8 (zinc finger protein 8)

Down-regulated or lower (148):
AASS, ABRAXAS1, ACAP3, ADAM22, ADM, AGTRAP, AHR, AIF1L, ALDOA, AMDHD2, ARHGEF39, ATP2C2, ATP9A, AXIN2, BRF2, CAMK2D, CCAR2, CCNDBP1, CCT6B, CD40, CELSR3, CEP57, CERCAM, CHST14, CHURC1,
COL11A1, CPEB3, CPEB4, CRAMP1, CTHRC1, CUBN, DENND5A, DENND5B, DEPDC1B, DGKE, DOLPP1, DPF1, DUSP5, DYM, EEF1A1, ETNK2, EXT1, FADD, FAM241B, FAM86B2, FEM1C, GALNS, GEMIN2, GLDC, GPR180,
GRK5, HDAC11, HECA, HECTD4, HGFAC, HIKESHI, HM13, HMGN3, HOXB9, HSBP1, HSD11B2, ITGB8, JAG1, KLC1, KLHL22, KLHL23, KPTN, LIAS, LRIG2, LRRK1, MACC1, MAN1A2, MCOLN3, METAP1D, METTL17,
MIEF1, MIMS2, MRPS14, MSANTD2, MUC16, NCOA1, NEMP1, NFYC, NUDT8, OASL, PDCD7, PHLDA3, PHLDB3, PIK3AP1, PLD1, PMS2, POLH, PROSER1, RALGAPA2, RASA4, RFX7, RHOQ, RIC1, S100A14, SAMD9,
SCNN1A, SCYL3, SDHB, SDHC, SEMA3A, SESTD1, SEZ6L2, SF3B4, SF3B5, SGSH, SIRAL2, SIRT3, SKA3, SLC11A2, SLC26A6, SLC30A6, SLC38A9, SLC39A11, SLC61A1, SMC1B, STYX, SYBU, TCF7L2, TFPI, TIMM8A,
TIMP2, TIMP3, TMC7, TMEM208, TMEM41A, TNFRSF1A, TRIB1, TRIM68, TRPM7, TSNARE1, TTC39B, TUBD1, UBE2E2, ZC3H10, ZC3H12C, ZDHHC2, ZFP37, ZFP62, ZNF410, ZNF581, ZNF799, ZNRF1, ZSWIM7
